# CPC004 HA1E 24H-gitoxigenin-10.0

Organism: Homo sapiens
Source: Enrichr library LINCS L1000 Chem Pert
Set type: genes differentially expressed after treatment with a drug or compound
Resource: https://clue.io/

Up-regulated or higher (83):
ABAT ABCC6 ABCC8 ABHD14A ADAMTSL3 ADRA2C AGPAT3 AGPAT4 AHR AICDA ALDH1L1 ALDH7A1 ALX3 AMPD2 AOX1 APAF1 APOO ARHGAP19 ARHGAP25 ARID4B ARSJ BTF3P11 CA14 CCDC144A CDC14A
CDC40 CHPT1 COQ8A CTNS DHRS7 DPF2 EDRF1 EFHC1 EXT1 FBN2 FBXO9 GLRA2 GYS1 HADHA HDAC6 HS3ST1 HTR3A HUS1 HYOU1 IFNAR1 IPO7 ISL1 ITCH ITPR1 KAT7
KCNF1 KDM4B KLHL9 LHCGR LPGAT1 MVB12B NPR1 NR4A2 ODR4 OGT OPLAH P4HA2 PMS2P5 PPBP PPP1R7 PRPF18 PRR14 PTGDR PTMA RAD50 RB1 SESN1 SPR TAPBPL TBX19
TGM1 TGM2 TIMM22 TWF2 XBP1 ZNF821 ZNF83 ZNF862

Down-regulated or lower (81):
LOC1720, ASB6, APOOL, ADH5, HTRA1, VCL, KXD1, ARMCX6, GRN, GTF2H3, GADD45B, COPZ2, DNAJC22, CREM, HRH3, RPP38, DSG2, CAPRIN2, PPP1R17, PRB1, HLF, FN1, BBIP1, ABHD5, C6orf62,
CLTA, ATF4, CALCRL, FGFR2, CIZ1, EEF1D, SLC19A4P, FAM182B, ENPP1, BUB1, IFNGR1, TRIM2, CALM1, RFC2, INPP1, CR2, ACOX1, CD3E, CDKN2D, AKT1, CRYBB2P1, MYO10, PMM2, HEBP1, ADARB1,
GNAI3, AHSA1, APOE, FGFR4, PTK2B, CACNA1I, BATF, C3, CDC14B, ATOX1, CRTAP, GPATCH8, FAIM, HSD17B12, ARL4D, B4GALT7, CEBPD, MYBL2, KIAA0753, RECK, CASKIN2, NR3C1, CRY2, ASF1B, IGHM,
NCK2, ALDH3A2, TP53BP1, CSPG5, CYP4F11, HLTF
